Organism: Homo sapiens
Source: Enrichr library LINCS L1000 Chem Pert
Set type: genes differentially expressed after treatment with a drug or compound
Resource: https://clue.io/

Up-regulated or higher (26):
NALF1, CLEC4A, AKR1C2, CPS1, COQ8A, SMC1A, ABCC8, ADH5, ASS1, GNAT1, EPN2, APOE, CLPX, CCDC144A, EDA, JUN, CAT, GRID2, CDHR1, FBXL6, CBLL1, CEP76, ADA, ACTL7A, PLS1,
CCL25

Down-regulated or lower (3):
CDKN1A, CORO1A, HMBS

Gene set: CPC017 HT29 6H-mibefradil dihydrochloride-10.0
